# ABL2 knockdown 96h A375

Organism: Homo sapiens
Source: Enrichr library L1000 Kinase and GPCR Perturbations
Set type: genes differentially expressed after knockdown, knockout, mutation or overexpression of the named gene
Resource: https://clue.io/

Up-regulated or higher (300):
AAMP, ABI3BP, ABT1, ACTR8, ADAM3A, ADM2, AFDN, AFF3, AGFG2, AMH, APPBP2, ARIH2, ARSB, ASCL2, ASMTL-AS1, ASTN1, ATP8B3, B3GALT1, BAIAP2L2, BEGAIN, BEST1, BMP10, BMP3, BNIP2, BTN2A2,
BTNL3, BTRC, CATSPERB, CBLB, CCDC93, CCIN, CCT8L2, CDK11A, CDK2, CDK5R1, CDON, CHD4, CHRNA10, CHRNA4, CMA1, CNNM1, CNNM2, CORO7, COX10, CRCP, CTAGE11P, CTSL, CYP2A7P1, CYP2U1, DAGLA,
DCAF15, DDX31, DDX4, DHX34, DISC1, DNAH17, DNAJA4, DOCK6, DRD3, DSCR4, DYRK1A, DYRK1B, EDA, EFNA2, EFR3B, ELAC1, ENTREP2, EPM2A, ERO1B, ETV3, EXTL1, F2RL3, FGF23, FLJ20712, FOXB1,
FOXE3, FRMD4B, FSHB, FZD9, GABRG3, GAK, GAPDH, GARNL3, GATA2, GCNT4, GFOD2, GMEB1, GNL3L, GP5, GPATCH3, GPR135, GPR35, GPR50, GPR85, GPS1, GRIK5, GSN-AS1, H2AC15, H4C4, H4C7,
HES1, HES2, HOXD12, HRH2, HS6ST1, HSD17B10, IBA57, IDUA, IFNA2, IFNW1, IGHV5-78, IL10, IL33R, IL5, INPP1, IRS4, JAK3, KANK1, KCNJ14, KCNK13, KDM4C, KDM5A, KIAA0753, KIF25-AS1, KIR2DL1,
KIR2DS3, KIR3DL1, KLK15, KPNA1, KRT19P2, KRT36, KRTAP1-3, LINC01711, LOC284244, LRTM1, LY6G6E, LZTS1, MAD1L1, MAGEC3, MAGEL2, MAN2B1, MAP3K13, MAPK4, MAPKAPK5, MAPRE2, MAU2, MC1R, MC2R, MECP2, MIR622,
MKRN3, MLANA, MLN, MLNR, MOCS3, MOGAT2, MPIG6B, MSH4, MTF1, MYEF2, NAGLU, NOL10, NPVF, NPY4R, NPY6RP, NR5A1, OR2B2, OR2H2, OTUD7B, PACC1, PAX4, PCDHA6, PCDHB11, PCDHB3, PCDHB6,
PCDHB8, PCDHGA3, PDE3A, PDZD7, PI15, PITPNM3, PLA2G15, PLA2G2E, PLA2G2F, PLEKHH3, PLOD3, PPIA, PPP4R2, PRDM13, PRDM8, PRDM9, PRKRIP1, PRLH, PROS1, PSORS1C1, PTPN21, PYY, RAB40AL, RAE1, RAP1GAP,
RASGRP2, RASSF8, RBM26, RBMXL2, RCVRN, RGS12, RIF1, RLBP1, RNF17, RNF216, RNMT, RPL37, RUBCN, RXFP3, RYR2, SBF1, SEC14L5, SEMA4G, SENP3, SETDB1, SGCD, SIGLEC8, SLC25A30, SLC26A10P, SLC35D1,
SLC38A7, SLC45A2, SLC4A7, SLC7A2, SLCO5A1, SMG7-AS1, SNAPC3, SNAPC4, SNIP1, SNTB2, SNTG2, SP3P, SPATA31F2P, SPIN2A, SRRT, SSUH2, ST7L, ST8SIA2, SUGP1, SYT5, TACR1, TAF6L, TAOK2, TCHH, TEDAR,
TEX12, TEX15, TEX41, TGFB3, THPO, TLX2, TMA7, TMEM115, TNFSF18, TNPO2, TOP3A, TOP3B, TRIP11, TRMT61A, TRMU, TRPC4AP, TRPM1, TRPM6, TSKS, UBE2D1, UBE2L3, UBIAD1, UNC93A, URB1, VAX2,
VENTX, VPS26C, VPS53, WAPL, WDR25, WIZ, WNT1, WNT6, ZBTB1, ZBTB17, ZBTB48, ZBTB7C, ZFYVE16, ZKSCAN5, ZNF174, ZNF224, ZNF24, ZNF280A, ZNF335, ZNF407, ZNF549, ZNF696, ZNF749, ZNF76, ZZEF1

Down-regulated or lower (300):
AARS1, ABCA7, ACTL7B, ACTR1B, ADAM18, ADAM28, ADAMTS8, ADGB, ADH5, AGFG1, ANKZF1, APOBEC3F, ARHGEF15, ATF7, ATP5IF1, ATP5ME, BCL2L13, BIRC5, BMP8B, BORA, BUB1, C10orf95, C19orf73, CABP2, CALU,
CAPN10, CASR, CCDC134, CCHCR1, CCNA2, CCNI, CCZ1, CDC5L, CDK5R2, CEACAM3, CEMP1, CEND1, CENPO, CEP250, CEP41, CEP43, CEP70, CES3, CETN3, CFAP70, CHRNB3, CLCC1, CLCNKB, CLDN11, CLXN,
CNGA1, CNGB3, CNN2, COASY, COL19A1, COX8A, CPLANE2, CPNE6, CRHR2, CROCCP3, CST8, CYP2A7, CYP4A22, DCAF8, DCLK2, DEPDC1, DGCR5, DKFZP434A062, DMC1, DNAH6, DNAI2, DNPH1, DOCK5, DPYS, DUS2,
ECH1, EEF1G, ELP6, EML2, EPOR, ETAA1, ETFB, EXD3, EXOSC7, FAH, FAM153A, FAM204A, FAM76A, FANCA, FCN2, FER1L4, FGF21, FHL2, FKBP3, FNDC11, FOXN3-AS2, FOXP3, FRS3, GADD45GIP1, GALE,
GEMIN2, GLP1R, GLRX, GPLD1, GPR32, GRIN2B, GRIN2C, H2AC4, H4C13, HEATR1, HECW1, HEMK1, HEXA-AS1, HFE, HIF1A, HMGN2, HPCAL4, IFT25, IGH, IGHA1, ILK, INKA2, INSRR, INVS, IQCK,
KCNF1, KIAA0586, KIR3DX1, KLHL1, KLKB1, KRT3, KRT38, LAMA1, LCOR, LINC00115, LINC00472, LINC00574, LINC01558, LOC100129648, LOC100130331, LOC100272228, LOC100506162, LOC145678, LOC399904, LOC79999, LRRC37BP1, LRRN2, LSM4, MAN2B2, MAP2K5,
MAPK3, MCF2L-AS1, MED20, METTL5, MMP20, MMP24, MRE11, MTHFSD, MUC8, MYL9, NCBP1, NECTIN1, NEK2, NENF, NFU1, NIPSNAP1, NKX6-1, NPAS3, NRDC, NRIP2, NTNG1, NUDT21, NUP188, NUP54, OCLM,
OLAH, ONECUT1, OR3A1, P2RX2, PBOV1, PCBP1, PCMT1, PCNA, PCNX2, PCYT2, PDX1, PEX11A, PEX19, PGS1, PHAF1, PKD2L2, PLAAT2, PLCB3, POLR1HASP, POU3F4, POU4F2, POU6F1, PPP2R3C, PRAMEF10, PRCP,
PRIM2, PRKAA2, PRKAG2, PRODH2, PRORP, PRX, PSG11, PSMD4, PSMD5, PSPN, PTPN14, PUS7L, R3HDM1, RAB14, RAB1A, RAB2A, RASGRF1, RASSF7, RBM12B-AS1, RBMS2, RCE1, RGR, RGS7, RHEB, RHO,
RPL27, RPL30, RPL32, RPLP0, RPN1, RPS12, RPS18, RPS3, RPS3A, RPSA, RREB1, RUSC1, S100A4, S100A5, SCN8A, SDHB, SDHC, SEC24D, SEZ6L, SIRT5, SIX5, SLC16A5, SLC22A6, SLC25A10, SLC25A46,
SLC35A1, SLC5A12, SLC5A7, SLC66A1, SMIM8, SNAPC5, SNCG, SOCS3, SOX2, SPAG11A, SPAG8, SPATA1, SPATS2L, SPTA1, SPTLC2, SSH3, STEAP3, STMN3, STYXL1, SUPT20H, TAF9B, TBX4, TBX6, TBXA2R, TIMM9,
TMCO6, TMEM80, TPGS2, TRIM17, TRNAU1AP, TRPV5, TSNAXIP1, TTC21B, TUBA8, TUBG2, UCP3, ULK4, USP2, USP22, VDR, VPS33A, WFDC8, WRNIP1, XRCC6, ZBTB3, ZCCHC4, ZDHHC4, ZNF221, ZNF35, ZNF613
